Organism: Homo sapiens
Source: Harmonizome dataset CMAP Signatures of Differentially Expressed Genes for Small Molecules
Set type: small molecule perturbation
Association: gene-small molecule associations by differential expression of gene following small molecule perturbation
Measurement: gene expression by microarray

Increased expression (99):
- CDH1 (cadherin 1)
- UROD (uroporphyrinogen decarboxylase)
- TRIM29 (tripartite motif containing 29)
- TRAF4 (TNF receptor associated factor 4)
- DSC3 (desmocollin 3)
- PIWIL1 (piwi like RNA-mediated gene silencing 1)
- IGFBP2 (insulin like growth factor binding protein 2)
- PLSCR3 (phospholipid scramblase 3)
- B4GALT4 (beta-1,4-galactosyltransferase 4)
- HLCS (holocarboxylase synthetase)
- NCS1 (neuronal calcium sensor 1)
- GNG4 (G protein subunit gamma 4)
- SIX2 (SIX homeobox 2)
- ADA2 (adenosine deaminase 2)
- MC1R (melanocortin 1 receptor)
- AQP9 (aquaporin 9)
- HTR2B (5-hydroxytryptamine receptor 2B)
- SPTAN1 (spectrin alpha, non-erythrocytic 1)
- RASAL2 (RAS protein activator like 2)
- FLVCR2 (FLVCR choline and putative heme transporter 2)
- ADORA1 (adenosine A1 receptor)
- DTNB (dystrobrevin beta)
- MLXIP (MLX interacting protein)
- PEX14 (peroxisomal biogenesis factor 14)
- RNPEPL1 (arginyl aminopeptidase like 1)
- FAM110D (family with sequence similarity 110 member D)
- HDLBP (high density lipoprotein binding protein)
- RNGTT (RNA guanylyltransferase and 5'-phosphatase)
- REM1 (RRAD and GEM like GTPase 1)
- ZBTB20 (zinc finger and BTB domain containing 20)
- PDLIM7 (PDZ and LIM domain 7)
- ZFTRAF1 (zinc finger TRAF-type and ring finger containing 1)
- HECW1 (HECT, C2 and WW domain containing E3 ubiquitin protein ligase 1)
- ZC3H13 (zinc finger CCCH-type containing 13)
- RHO (rhodopsin)
- DMC1 (DNA meiotic recombinase 1)
- KRTAP2-4 (keratin associated protein 2-4)
- YLPM1 (YLP motif containing 1)
- LRRC61 (leucine rich repeat containing 61)
- MADCAM1 (mucosal vascular addressin cell adhesion molecule 1)
- CREM (cAMP responsive element modulator)
- EXOC6B (exocyst complex component 6B)
- NME8 (NME/NM23 family member 8)
- ING2 (inhibitor of growth family member 2)
- SLC7A11 (solute carrier family 7 member 11)
- ELAVL3 (ELAV like RNA binding protein 3)
- FDXR (ferredoxin reductase)
- SERPINH1 (serpin family H member 1)
- FGFR2 (fibroblast growth factor receptor 2)
- TIMELESS (timeless circadian regulator)
- POFUT1 (protein O-fucosyltransferase 1)
- RFPL3 (ret finger protein like 3)
- GRPR (gastrin releasing peptide receptor)
- EFEMP2 (EGF-like fibulin extracellular matrix protein 2)
- EDNRA (endothelin receptor type A)
- CA5B (carbonic anhydrase 5B)
- LRRC1 (leucine rich repeat containing 1)
- CSPG4 (chondroitin sulfate proteoglycan 4)
- MAPK8IP1 (mitogen-activated protein kinase 8 interacting protein 1)
- ODAD2 (outer dynein arm docking complex subunit 2)
- COQ8B (coenzyme Q8B)
- POU5F1B (POU class 5 homeobox 1B)
- SLC7A2 (solute carrier family 7 member 2)
- CES3 (carboxylesterase 3)
- LTC4S (leukotriene C4 synthase)
- SLC16A5 (solute carrier family 16 member 5)
- EXOSC2 (exosome component 2)
- ARR3 (arrestin 3)
- RAB26 (RAB26, member RAS oncogene family)
- GABRR2 (gamma-aminobutyric acid type A receptor subunit rho2)
- SOX21 (SRY-box transcription factor 21)
- SLC37A1 (solute carrier family 37 member 1)
- OSBPL10 (oxysterol binding protein like 10)
- DMWD (DM1 locus, WD repeat containing)
- MTM1 (myotubularin 1)
- GLI3 (GLI family zinc finger 3)
- PGAP3 (post-GPI attachment to proteins phospholipase 3)
- PDE4D (phosphodiesterase 4D)
- GPRIN2 (G protein regulated inducer of neurite outgrowth 2)
- NDUFA2 (NADH:ubiquinone oxidoreductase subunit A2)
- RASA3 (RAS p21 protein activator 3)
- PLCD1 (phospholipase C delta 1)
- GMPR (guanosine monophosphate reductase)
- DDX28 (DEAD-box helicase 28)
- TPSD1 (tryptase delta 1)
- FUT6 (fucosyltransferase 6)
- SDHB (succinate dehydrogenase complex iron sulfur subunit B)
- TRIM14 (tripartite motif containing 14)
- DDX51 (DEAD-box helicase 51)
- ITGB4 (integrin subunit beta 4)
- RPL23AP32 (ribosomal protein L23a pseudogene 32)
- LRP5 (LDL receptor related protein 5)
- NOD2 (nucleotide binding oligomerization domain containing 2)
- SNAPC3 (small nuclear RNA activating complex polypeptide 3)
- SCN10A (sodium voltage-gated channel alpha subunit 10)
- SH3GL3 (SH3 domain containing GRB2 like 3, endophilin A3)
- HRAS (HRas proto-oncogene, GTPase)
- BAZ2A (bromodomain adjacent to zinc finger domain 2A)
- GPX3 (glutathione peroxidase 3)

Decreased expression (99):
ACP6, AMIGO2, ARAP3, ARMC6, ARRB1, ASGR2, BBS1, BMPR2, BPHL, C11orf21, CD180, CD320, CFP, COLQ, CPTP, CRY2, CYSLTR1, DENND5B, DGCR11, DGLUCY, DPY19L1P1, DTX4, ECM2, ENO3, EPHX1,
FOXO4, GALE, GIT1, GNB1L, GPS2, GRWD1, GSTZ1, GUSBP3, H1-6, HEMK2, HIVEP3, HOXA1, IDI2-AS1, IFI6, IFIT2, ITPKC, KAT2A, KIF24, KLK5, KLRG1, LRRK1, LY6E, MFSD11, MINAR1, MXD3,
MYBBP1A, NAA80, NDE1, NECTIN2, P2RY6, PANK4, PDGFD, PDLIM1, PGP, PIR, PLPPR3, PPFIA4, QSER1, RFNG, RNF122, RPL13P5, SCML1, SH3BGR, SLC10A3, SLC16A4, SLC25A22, SLC8B1, SLC9A1, SPRYD7, ST8SIA5,
SYMPK, SYNC, TBC1D17, TEDC2, TESK1, THBS3, THOP1, TICAM1, TMEM134, TNFRSF14, TNNT1, TRABD, TRIM5, TWF2, UNC119, USP19, VILL, VNN1, WARS2, ZNF408, ZNF428, ZNF493, ZNF580, ZNF695

Gene list: harpagoside-2935
